# OTS514_HS-578T

Organism: Homo sapiens
Source: Harmonizome dataset Tahoe Therapeutics Tahoe 100M Perturbation Atlas
Set type: drug perturbation
Association: gene-drug perturbation associations by differential expression of gene following drug perturbation
Measurement: gene expression by RNA-seq

OTS514 perturbation in HS-578T cell line (Tahoe Therapeutics)

Increased expression (100):
NDRG1, FN1, TGFBI, CDH13, CADM1, SPOCK1, TRIO, COL6A3, FNDC3B, LOXL2, EEF1G, JARID2, EEF2, P4HB, MYH9, SPARC, VEGFA, PABPC1, HIVEP2, GBE1, EGFR, PTK2, PLOD1, SLC39A14, KCNMA1,
COL5A1, SOD2, BNIP3L, PDIA3, CALR, NAV2, DOCK5, FLNA, CMIP, SLC5A3, MTSS1, ACTG1, ADM, ZSWIM6, CCNL1, TTC3, COL6A2, PLEC, ANKRD17, ATXN1, GANAB, TM4SF1, RUNX1, CAMTA1, MMAB,
LDHA, TRAM1, ANKRD11, PDIA5, FNIP1, FTH1, COL6A1, PICALM, SEC61A1, ARRDC3, ST3GAL1, DPYSL2, AGAP1, FMNL2, CLTC, PPP6R3, HSP90AA1, COG5, IL6, LPP, RYK, CLMP, PGK1, RAB6A, MRTFA,
SLC38A2, PPP3CC, PHLDA1, ANKHD1, CDK13, MYO10, YARS1, ITPR3, TENT4A, ESYT2, PTPRM, NAV1, USP34, NFE2L1, CCNY, ITCH, EXT1, RAB1A, NAMPT, ZNF207, FLNB, EFNA5, NOTCH2, FAT1, PDE10A

Decreased expression (100):
- VIM (vimentin)
- HSPA5 (heat shock protein family A (Hsp70) member 5)
- TMSB10 (thymosin beta 10)
- IGFBP3 (insulin like growth factor binding protein 3)
- COL1A1 (collagen type I alpha 1 chain)
- SERPINE1 (serpin family E member 1)
- FTL (ferritin light chain)
- PTMA (prothymosin alpha)
- TFPI (tissue factor pathway inhibitor)
- TPM4 (tropomyosin 4)
- IER3 (immediate early response 3)
- TIMP3 (TIMP metallopeptidase inhibitor 3)
- TMSB4X (thymosin beta 4 X-linked)
- MAP1B (microtubule associated protein 1B)
- YWHAZ (tyrosine 3-monooxygenase/tryptophan 5-monooxygenase activation protein zeta)
- ITGB1 (integrin subunit beta 1)
- HSP90B1 (heat shock protein 90 beta family member 1)
- MARCKS (myristoylated alanine rich protein kinase C substrate)
- CALM2 (calmodulin 2)
- HMGA2 (high mobility group AT-hook 2)
- CALM1 (calmodulin 1)
- LGALS1 (galectin 1)
- AHNAK (AHNAK nucleoprotein)
- YBX1 (Y-box binding protein 1)
- HSP90AB1 (heat shock protein 90 alpha family class B member 1)
- NPM1 (nucleophosmin 1)
- EGR1 (early growth response 1)
- CALD1 (caldesmon 1)
- RAD21 (RAD21 cohesin complex component)
- RRBP1 (ribosome binding protein 1)
- PJA2 (praja ring finger ubiquitin ligase 2)
- CNTN5 (contactin 5)
- ANXA2 (annexin A2)
- TIMP1 (TIMP metallopeptidase inhibitor 1)
- ITGA2 (integrin subunit alpha 2)
- ARL6IP1 (ARL6 interacting reticulophagy regulator 1)
- NKAIN3 (sodium/potassium transporting ATPase interacting 3)
- DPYD (dihydropyrimidine dehydrogenase)
- PALLD (palladin, cytoskeletal associated protein)
- TPM1 (tropomyosin 1)
- VCL (vinculin)
- GNAI3 (G protein subunit alpha i3)
- CANX (calnexin)
- SF3B2 (splicing factor 3b subunit 2)
- F3 (coagulation factor III, tissue factor)
- VCAN (versican)
- ASPH (aspartate beta-hydroxylase)
- TAX1BP1 (Tax1 binding protein 1)
- TOP2A (DNA topoisomerase II alpha)
- PARP14 (poly(ADP-ribose) polymerase family member 14)
- CDH2 (cadherin 2)
- KLF7 (KLF transcription factor 7)
- KLF6 (KLF transcription factor 6)
- ENO1 (enolase 1)
- SH3BGRL3 (SH3 domain binding glutamate rich protein like 3)
- RPL32 (ribosomal protein L32)
- RPL19 (ribosomal protein L19)
- STAT1 (signal transducer and activator of transcription 1)
- ADAMTS6 (ADAM metallopeptidase with thrombospondin type 1 motif 6)
- CALM3 (calmodulin 3)
- GLIS3 (GLIS family zinc finger 3)
- COPB2 (coat protein complex I subunit beta 2)
- PSD3 (pleckstrin and Sec7 domain containing 3)
- CST3 (cystatin C)
- SQLE (squalene epoxidase)
- HNRNPH1 (heterogeneous nuclear ribonucleoprotein H1)
- TUBA1B (tubulin alpha 1b)
- S100A9 (S100 calcium binding protein A9)
- LTBP1 (latent transforming growth factor beta binding protein 1)
- NREP (neuronal regeneration related protein)
- PIEZO2 (piezo type mechanosensitive ion channel component 2)
- P4HA2 (prolyl 4-hydroxylase subunit alpha 2)
- S100A10 (S100 calcium binding protein A10)
- TXNRD1 (thioredoxin reductase 1)
- RSRC1 (arginine and serine rich coiled-coil 1)
- CAVIN1 (caveolae associated protein 1)
- KPNB1 (karyopherin subunit beta 1)
- RIPK2 (receptor interacting serine/threonine kinase 2)
- KDM3A (lysine demethylase 3A)
- SAMD9 (sterile alpha motif domain containing 9)
- BZW1 (basic leucine zipper and W2 domains 1)
- EDIL3 (EGF like and discoidin domains 3)
- HMGB1 (high mobility group box 1)
- ZBTB38 (zinc finger and BTB domain containing 38)
- RNF168 (ring finger protein 168)
- TKT (transketolase)
- NFKBIZ (NFKB inhibitor zeta)
- RPS5 (ribosomal protein S5)
- GAPDH (glyceraldehyde-3-phosphate dehydrogenase)
- AFAP1 (actin filament associated protein 1)
- FSTL1 (follistatin like 1)
- NUCKS1 (nuclear casein kinase and cyclin dependent kinase substrate 1)
- LOC112694756 (uncharaterized LOC112694756)
- IL6ST (interleukin 6 cytokine family signal transducer)
- ADAMTS12 (ADAM metallopeptidase with thrombospondin type 1 motif 12)
- PDE4D (phosphodiesterase 4D)
- RPL14 (ribosomal protein L14)
- IFIH1 (interferon induced with helicase C domain 1)
- PAPPA (pappalysin 1)
- THY1 (Thy-1 cell surface antigen)
